# A549 WP1066 1ΜM 24H

Organism: Homo sapiens
Source: Enrichr library Sciplex Drug Perturbation Signatures 2025
Set type: genes differentially expressed after treatment with a drug or compound
Resource: https://jaspar.elixir.no/

Up-regulated or higher (500):
AARS1, ABCA3, ABHD12, ACACB, ACLY, ACOD1, ACTG1, ACTN4, ACTR3, ADGRG6, AFG2A, AHNAK2, AKR1B1, AKR1B10, AKR1C1, AKR1C2, AKR1C3, ALDH3A1, ALG13, ALMS1, ANKRD27, ANKS1B, ANO6, ANXA1, ANXA4,
AOPEP, AP2B1, AP2M1, AP3D1, ARFIP1, ARHGAP18, ARPC4-TTLL3, ASPM, ATAD5, ATG9A, ATL2, ATMIN, ATP1B3, ATP2A2, ATP5F1E, ATP8B1, ATRX, B4GALT5, BASP1, BNIP3L, BTBD1, C5, CACNB4, CALR, CAMK2D,
CAMK2N1, CAMKMT, CAMLG, CAMSAP2, CBX5, CCDC142, CCDC47, CCNI, CCT3, CCT7, CD320, CDC27, CDC37, CDC42SE1, CDC50A, CEMIP, CENPF, CENPP, CEP128, CEP350, CEP89, CHD9, CLASP1, CLPTM1, CLTC,
CLU, CMBL, CNOT1, COL5A2, COMT, COQ10B, COX11, COX5B, COX6A1, COX8A, CPLX2, CSNK1D, CTBP2, CTNNA1, CTSD, CUEDC1, CUL2, CYB5B, CYP20A1, CYTH1, D2HGDH, DBF4, DCAF12, DCBLD1, DEK,
DEPDC1B, DGKH, DHRS7B, DIAPH1, DIAPH3, DLG1, DNAJB14, DNAJC22, DNM1, DNPEP, DSPP, DST, DSTYK, DYNC1H1, DYNC1LI2, DYNLL1, E2F1, EDN1, EFTUD2, EGLN1, EHMT2, EIF2S3, EIF4G1, EMC10, ENO1,
ENOSF1, EPDR1, EPHX1, ERC2, ERLIN1, ESCO2, ESYT1, EVPL, EXOC4, FADS2, FANCD2, FARP2, FAT1, FBXL5, FBXW2, FKBP14, FLNB, FOSL2, FRYL, FTH1, FTL, GALNT1, GAPDH, GARRE1, GATC,
GCLM, GFOD1, GIPC1, GLS2, GNB1, GNPNAT1, GOLGA4, GPRC5A, GPX2, GRB2, GTF2E1, GTF2IRD1, GTF3C1, GTSE1, H1-3, HADHA, HEATR5A, HERPUD2, HINT1, HIP1, HMGCS1, HNRNPU, HSP90AA1, HSP90AB1, HSPA4,
HSPA5, HSPA8, HSPH1, IGFBP4, IKBIP, ILF3, INHBB, IPO9, ISG20L2, ITGA2, ITGA6, ITGAV, ITGB1, ITGB5, IWS1, KAZN, KCTD2, KDELR1, KDELR2, KDM4C, KIAA0319L, KIAA0586, KIF18A, KIF20B, KIF21A,
KIF3C, KIF4A, KIRREL1, KLC1, KLF10, KLF3, KLHL20, KMT2A, KNSTRN, KPNA2, KPNA6, KRT18, KRT8, KTN1, L2HGDH, LAMP1, LARS1, LASP1, LDHA, LDHB, LDHD, LGALS3BP, LHFPL2, LIMCH1, LIPH,
LNPEP, LRP10, LRP6, LRP8, LUC7L, LUZP1, LY6E, MAP2K1, MAP3K14, MAP3K7, MAP4K4, MAP7, MAPKAP1, MAVS, MBD4, MCU, MFSD11, MKI67, MLF2, MORC3, MORC4, MRC2, MRPL58, MRTFB, MTUS1,
MUSK, MVP, MYADM, MYO18A, MYO1B, MYO1E, MYOF, N4BP1, NARS1, NAXE, NCAPD2, NDRG3, NEO1, NETO2, NFATC3, NFE2L2, NIPSNAP1, NKAP, NMT1, NOD1, NOL11, NPEPPS, NQO1, NR3C1, NR4A3,
NR5A2, NRCAM, NUP205, NUP214, OAS1, OGFOD1, OPA3, OST4, OXA1L, P3H1, P3H4, P4HB, PABPC1, PALS1, PARK7, PBX1, PCGF6, PCM1, PCYOX1, PDE1C, PDE4B, PDE4D, PDIA6, PFN1, PGRMC2,
PHGDH, PIEZO2, PIGN, PKM, PLEC, PLEKHB2, PLIN4, PLXNB2, PMEPA1, PNPLA8, PNRC1, POLA1, POLR1A, POLR2C, POLR2L, PON2, POTEF, PPA2, PPIA, PPIB, PRIM2, PRKCA, PRKCI, PRKDC, PRPF40A,
PRR12, PRR14L, PRRC2C, PSMA7, PSMB3, PSME3IP1, PSMF1, PTMA, PTMS, PTPN14, PTPRJ, PTPRM, PYDC1, RACK1, RAD51B, RAPGEF1, RBMS1, RBPMS, RC3H2, RDX, RFX7, RHOA, RNF115, RNF13, RNF167,
RNF213, RNFT2, RO60, RPL11, RPL14, RPL18A, RPL27A, RPL30, RPL31, RPL37, RPL37A, RPL38, RPL39, RPL7A, RPLP0, RPLP1, RPLP2, RPN1, RPS11, RPS15, RPS21, RPS23, RPS29, RPSA, RSL1D1,
RSPO3, RTN4, RTN4RL2, RTTN, RUNDC1, S100A10, S100A4, SAMHD1, SANBR, SBF2, SCAF1, SCAMP3, SCD, SCGB1D1, SELENOM, SERAC1, SET, SETD3, SFTPA2, SGO2, SIRT2, SKP1, SLAIN2, SLC12A2, SLC16A4,
SLC29A2, SLC30A7, SLC35E3, SLC39A10, SLC44A1, SLC4A2, SLC7A11, SLIT3, SMARCC2, SMOX, SMYD3, SNX17, SOCS5, SOCS6, SON, SPICE1, SPINDOC, SPTAN1, SPTBN1, SREBF2, SRGAP2, SRP72, SRPK2, SSR1, STAM,
STAT3, STIL, STOM, STT3A, STT3B, SUCLG1, SUMO1, SUMO2, SUZ12, SYNE2, SYNJ2, SYNM, SYPL1, TACC1, TACC2, TACR1, TAGLN2, TAOK2, TAPBP, TAX1BP1, TBC1D8, TBCD, TCERG1, TCF7L2, TEAD1,
TENM3, TERF2, TFCP2, TGFB2, TGM2, TGOLN2, TKT, TLR1, TM4SF1, TMBIM6, TMEM135, TMSB10, TNFRSF1A, TOB1, TOP2A, TP53I3, TPI1, TPT1, TRIM28, TRUB1, TSC1, TSC2, TSC22D1, TSR1, TTC3,
TUBB, U2AF2, UBA1, UBA6, UBB, UBE2S, UBE2V2, UBL4A, UEVLD, UQCRQ, VARS1, VDAC2, VIM, VPS72, WDR11, YWHAB, ZBTB21, ZC3H3, ZDHHC9, ZFP36L1, ZKSCAN1, ZMIZ2, ZNF148, ZNF37A, ZNF618

Down-regulated or lower (500):
AATF, ABCC1, ABCC2, ABCC3, ABCC4, ABI2, ABLIM1, ACBD3, ACBD6, ACTN1, ACVR1, ADCY9, AFF4, AGAP1, AGR2, AK1, AKAP13, AKT3, ALCAM, ANK3, ANKFY1, ANKIB1, ANKRD11, ANKRD17, ANKRD44,
ANTXR1, AP1G1, AP1S3, APBB2, APP, APPBP2, ARB2A, ARHGAP12, ARHGAP24, ARHGAP26, ARHGAP32, ARHGAP35, ARHGAP5, ARHGEF28, ARIH1, ARPC2, ASH1L, ASPH, ATP9A, ATXN1, ATXN7, AVL9, BABAM2, BBX, BCAS3,
BCL7A, BCL9L, BDP1, BICC1, BICD1, BLTP2, BLVRB, BMPR1B, CA12, CAB39, CACNA1D, CALU, CAPRIN1, CARNMT1, CASTOR2, CCDC88A, CCDC91, CCNY, CD151, CD44, CDC42BPB, CDK13, CDK4, CDR2, CEACAM6,
CEP83, CFDP1, CFH, CFLAR, CHD8, CHKA, CHPT1, CLIP2, CLMN, CMIP, CMSS1, CNKSR3, CNNM2, CNTN1, CNTNAP3B, COA1, COG4, COG5, CORO2A, CREBBP, CRIM1, CSGALNACT1, CSNK1A1, CSNK2A2, CSTPP1,
CTDSPL2, CUX1, DAPK1, DCAF6, DCAKD, DDX52, DENND1A, DENND4A, DENND4C, DHDDS, DHRS3, DHX57, DIAPH2, DIP2B, DLGAP4, DNAJC11, DOCK4, DOCK5, DPP8, DSCAML1, DSTN, ECPAS, EEF1D, EHBP1, EIF3K,
EIF4G3, ELF2, EML4, EPAS1, EPB41L1, EPN2, EPS8, ERBIN, EVI5, EXOC6, EYA3, FA2H, FAF1, FAM107B, FANCC, FARS2, FBXL2, FBXO11, FBXO17, FBXO21, FER, FGD6, FGG, FLVCR1, FN1,
FNBP1, FOSL1, FOXJ3, FOXK1, FOXP1, FRMD3, GALM, GALNT10, GALNT15, GART, GATAD2A, GATAD2B, GBE1, GEN1, GFPT1, GLIS3, GMDS, GNB5, GNPDA1, GOLPH3, GPATCH8, GPC6, GPCPD1, GPR135, GPRIN3,
GSE1, GSK3B, GSTP1, GTF2IRD2B, GULP1, HDAC8, HECTD4, HELZ, HIPK2, HIPK3, HKDC1, HNRNPF, HNRNPH1, HNRNPM, HP1BP3, HSF1, IER3, IGF1R, IGF2BP3, IGFBP3, IMMP2L, INO80, INPP4B, IPO7, IRS2,
ITFG1, ITPA, ITPRIPL2, KANSL1, KATNBL1, KDM2A, KDM5B, KIAA0319, KIAA1328, KIF13A, KIFC3, KLHL5, KMT2C, KMT2E, KMT5B, KNTC1, KPNB1, KRT7, KYNU, LARP1, LCLAT1, LDLRAD4, LGALS12, LGR4, LLGL2,
LMBR1, LONP2, LPCAT3, LPGAT1, LRMDA, LRPPRC, LSM14A, LTBR, MAML3, MAP4K5, MBD5, MBNL1, MBTD1, MED13, MED13L, MED27, MEGF9, METTL16, MFHAS1, MGST1, MIER1, MINK1, MKLN1, MLLT3, MLPH,
MNT, MON2, MPRIP, MSN, MUC5AC, MUC5B, MYO1D, MYO9A, MZF1, N4BP2, N4BP2L2, NAA35, NAP1L1, NBEA, NBEAL1, NCOA1, NCOA3, NCOR1, NDFIP1, NF1, NFX1, NPAS2, NPRL3, NR1D2, NR4A1,
NR6A1, NRF1, NRG1, NSD1, NSMCE2, NTN4, NUFIP2, NUMB, NUP88, OPHN1, ORC3, PACS1, PALLD, PAN3, PAPPA, PARD3B, PATJ, PAWR, PCDH9, PCED1B, PCNX2, PDE10A, PDE3A, PDE7A, PDE8A,
PDLIM5, PDS5A, PDSS2, PDZD8, PHF14, PHF21A, PHKB, PIGL, PIK3C2A, PIP5K1A, PKP4, PLCE1, PLS3, PMS1, POM121C, POU2F1, PPARG, PPHLN1, PPM1G, PPP1R13B, PPP1R21, PPP3CC, PPP6R3, PPRC1, PRKAA2,
PRKAR2A, PRKCSH, PRKD2, PRPSAP2, PRRC2B, PSME4, PTGES3, PTGR1, PTK2, PTP4A2, PUM2, PUS7, QRICH1, R3HDM1, R3HDM2, RAB1A, RAB2A, RAB3GAP1, RAB5A, RAB7A, RABGAP1L, RAI14, RALGAPA1, RASSF3, RBFOX3,
RBM39, RBM47, RBMX, RCOR3, REPS1, RHOBTB1, RICTOR, RMND5A, RNASE12, RNF19A, RPL13A, RPL18, RPL19, RPL23A, RPS19, RPS20, RPS27, RSF1, RUSC2, SCFD1, SCFD2, SCMH1, SEC24B, SEPTIN10, SEPTIN9,
SERINC5, SERPINA2, SETD5, SFXN5, SH3D19, SH3PXD2A, SHANK2, SIPA1L3, SIRT1, SLC22A3, SLC23A1, SLC25A43, SLC39A6, SLC6A6, SLC7A1, SLCO3A1, SLPI, SLTM, SMAD3, SMARCC1, SMG6, SMURF2, SNAPC3, SNRNP70, SNX27,
SNX8, SPAG9, SPATA17, SPATS2, SPTLC2, SRGAP1, SRSF4, STAG2, STK39, STK40, STRN, STX8, SUCLG2, SYNCRIP, SYNRG, TAF15, TAF2, TBC1D14, TBC1D5, TBCA, TBK1, TCF12, TCF25, TET3, TFDP2,
TFPI, THADA, THSD4, THSD7A, TLK2, TM9SF2, TMC5, TMCC1, TMEM181, TMEM245, TNFRSF10B, TNRC18, TNRC6B, TNS3, TOMM40, TOP6BL, TP63, TPCN1, TPM4, TRAF3, TRPM7, TSEN2, TTC19, TTC28, TUBB6,
TXNRD1, UBA2, UBAP2, UBE2E2, UBE2N, UBE3C, UBR5, UNK, USP25, USP33, USP9X, USPL1, UTP6, UTY, VAC14, VAV3, VEZT, VMP1, VPS54, VWA8, WASF2, WDHD1, WDR26, WIPF2, WNK1,
WWC1, WWP1, XPNPEP3, XRCC5, YAP1, YIF1B, YIPF4, YWHAQ, YWHAZ, ZBTB20, ZBTB38, ZC3HAV1, ZDHHC20, ZFAND3, ZFAND6, ZFP64, ZNF146, ZNF292, ZNF438, ZNF652, ZNFX1, ZNRF1, ZNRF3, ZSWIM5, ZSWIM6
